# CRCGN014_HEPG2_24H:I15

Organism: Homo sapiens
Source: Harmonizome dataset Carcinogenome Chemical Perturbation Carcinogenicity Signatures
Set type: small molecule perturbation
Association: gene-small molecule perturbation associations by differential expression of gene following small molecule perturbation
Measurement: gene expression by L1000 assay

monoethylhexylphthalate 40.0 um perturbation at 24 h in HEPG2 (Carcinogenome)

Increased expression (29):
- ANO1 (anoctamin 1)
- MLLT11 (MLLT11 transcription factor 7 cofactor)
- AMDHD2 (amidohydrolase domain containing 2)
- NOTCH1 (notch receptor 1)
- HERC6 (HECT and RLD domain containing E3 ubiquitin protein ligase family member 6)
- HEBP1 (heme binding protein 1)
- EPN2 (epsin 2)
- NPDC1 (neural proliferation, differentiation and control 1)
- STIMATE (STIM activating enhancer)
- CXCL2 (C-X-C motif chemokine ligand 2)
- TXNL4B (thioredoxin like 4B)
- CYCS (cytochrome c, somatic)
- PFKL (phosphofructokinase, liver type)
- HLA-DRA (major histocompatibility complex, class II, DR alpha)
- ZNF589 (zinc finger protein 589)
- SFTPB (surfactant protein B)
- MPC2 (mitochondrial pyruvate carrier 2)
- PBLD (phenazine biosynthesis like protein domain containing)
- CHN1 (chimerin 1)
- KAT6A (lysine acetyltransferase 6A)
- MTX1 (metaxin 1)
- BPHL (biphenyl hydrolase like)
- TCFL5 (transcription factor like 5)
- KIF20A (kinesin family member 20A)
- H1-10 (H1.10 linker histone)
- ETS1 (ETS proto-oncogene 1, transcription factor)
- ATP6V0C (ATPase H+ transporting V0 subunit c)
- HDHD5 (haloacid dehalogenase like hydrolase domain containing 5)
- GNB2 (G protein subunit beta 2)

Decreased expression (44):
- FBXL12 (F-box and leucine rich repeat protein 12)
- CCNB2 (cyclin B2)
- CDC20 (cell division cycle 20)
- FASTKD5 (FASTK mitochondrial RNA regulator 5)
- ZNF586 (zinc finger protein 586)
- KDM3A (lysine demethylase 3A)
- PLK1 (polo like kinase 1)
- TRIB3 (tribbles pseudokinase 3)
- ST6GALNAC2 (ST6 N-acetylgalactosaminide alpha-2,6-sialyltransferase 2)
- LDHD (lactate dehydrogenase D)
- IARS2 (isoleucyl-tRNA synthetase 2, mitochondrial)
- FGFR4 (fibroblast growth factor receptor 4)
- YTHDF1 (YTH N6-methyladenosine RNA binding protein F1)
- SLC7A5 (solute carrier family 7 member 5)
- VDAC1 (voltage dependent anion channel 1)
- TP53BP2 (tumor protein p53 binding protein 2)
- PSMD10 (proteasome 26S subunit, non-ATPase 10)
- TLR4 (toll like receptor 4)
- CDC25B (cell division cycle 25B)
- ZMIZ1 (zinc finger MIZ-type containing 1)
- ICAM3 (intercellular adhesion molecule 3)
- TXNDC9 (thioredoxin domain containing 9)
- QPCTL (glutaminyl-peptide cyclotransferase like)
- KRT38 (keratin 38)
- GHSR (growth hormone secretagogue receptor)
- GPR52 (G protein-coupled receptor 52)
- CAV3 (caveolin 3)
- ZIM2 (zinc finger imprinted 2)
- RPS5 (ribosomal protein S5)
- MYL4 (myosin light chain 4)
- KRT33B (keratin 33B)
- APOBEC2 (apolipoprotein B mRNA editing enzyme catalytic subunit 2)
- OR1E2 (olfactory receptor family 1 subfamily E member 2)
- IL1A (interleukin 1 alpha)
- MAN1C1 (mannosidase alpha class 1C member 1)
- LIM2 (lens intrinsic membrane protein 2)
- UBASH3A (ubiquitin associated and SH3 domain containing A)
- NPY5R (neuropeptide Y receptor Y5)
- OXA1L (OXA1L mitochondrial inner membrane insertase)
- RIOX1 (ribosomal oxygenase 1)
- MYH3 (myosin heavy chain 3)
- SMAP1 (small ArfGAP 1)
- OR1A1 (olfactory receptor family 1 subfamily A member 1)
- CD1B (CD1b molecule)
